Retinoic acid_SW 1271
Homo sapiens, Harmonizome dataset Tahoe Therapeutics Tahoe 100M Perturbation Atlas

Retinoic acid perturbation in SW 1271 cell line (Tahoe Therapeutics)

Set type: drug perturbation
Association: gene-drug perturbation associations by differential expression of gene following drug perturbation
Measurement: gene expression by RNA-seq

Increased expression (100):
- HIVEP2 (HIVEP zinc finger 2)
- KCNMA1 (potassium calcium-activated channel subfamily M alpha 1)
- FMNL2 (formin like 2)
- ZSWIM6 (zinc finger SWIM-type containing 6)
- SMAD3 (SMAD family member 3)
- SPTAN1 (spectrin alpha, non-erythrocytic 1)
- INTS6 (integrator complex subunit 6)
- ANO6 (anoctamin 6)
- CEMIP2 (cell migration inducing hyaluronidase 2)
- EGFR (epidermal growth factor receptor)
- RIGI (RNA sensor RIG-I)
- ATXN1 (ataxin 1)
- NR3C1 (nuclear receptor subfamily 3 group C member 1)
- ABTB2 (ankyrin repeat and BTB domain containing 2)
- FAM13A (family with sequence similarity 13 member A)
- PLOD2 (procollagen-lysine,2-oxoglutarate 5-dioxygenase 2)
- CCNY (cyclin Y)
- ASAP2 (ArfGAP with SH3 domain, ankyrin repeat and PH domain 2)
- GBE1 (1,4-alpha-glucan branching enzyme 1)
- GLS2 (glutaminase 2)
- FNDC3B (fibronectin type III domain containing 3B)
- YAP1 (Yes1 associated transcriptional regulator)
- PLEC (plectin)
- ASPH (aspartate beta-hydroxylase)
- UBR5 (ubiquitin protein ligase E3 component n-recognin 5)
- UBQLN1 (ubiquilin 1)
- TPD52 (tumor protein D52)
- AHNAK (AHNAK nucleoprotein)
- GPC5 (glypican 5)
- HIVEP1 (HIVEP zinc finger 1)
- APP (amyloid beta precursor protein)
- IFIT2 (interferon induced protein with tetratricopeptide repeats 2)
- NGLY1 (N-glycanase 1)
- CNOT12 (CCR4-NOT transcription complex subunit 12)
- PAPOLA (poly(A) polymerase alpha)
- MACF1 (microtubule actin crosslinking factor 1)
- PRELID2 (PRELI domain containing 2)
- MBNL2 (muscleblind like splicing regulator 2)
- SKIL (SKI like proto-oncogene)
- CPEB2 (cytoplasmic polyadenylation element binding protein 2)
- ASCC3 (activating signal cointegrator 1 complex subunit 3)
- TRA2A (transformer 2 alpha homolog)
- CTNNA1 (catenin alpha 1)
- ARHGAP26 (Rho GTPase activating protein 26)
- FOXO1 (forkhead box O1)
- CRYBG3 (crystallin beta-gamma domain containing 3)
- FCHO2 (FCH and mu domain containing endocytic adaptor 2)
- SLC20A1 (solute carrier family 20 member 1)
- TSC22D2 (TSC22 domain family member 2)
- DIAPH1 (diaphanous related formin 1)
- SH3RF1 (SH3 domain containing ring finger 1)
- OXSR1 (oxidative stress responsive kinase 1)
- RUNX1 (RUNX family transcription factor 1)
- APLP2 (amyloid beta precursor like protein 2)
- ZEB1 (zinc finger E-box binding homeobox 1)
- SUPT3H (SPT3 homolog, SAGA and STAGA complex component)
- ELOF1 (elongation factor 1)
- KAT2B (lysine acetyltransferase 2B)
- TTC19 (tetratricopeptide repeat domain 19)
- ERRFI1 (ERBB receptor feedback inhibitor 1)
- TRIO (trio Rho guanine nucleotide exchange factor)
- PSD3 (pleckstrin and Sec7 domain containing 3)
- CRIM1 (cysteine rich transmembrane BMP regulator 1)
- SKI (SKI proto-oncogene)
- SUMF1 (sulfatase modifying factor 1)
- NIBAN1 (niban apoptosis regulator 1)
- SNX14 (sorting nexin 14)
- HSPA8 (heat shock protein family A (Hsp70) member 8)
- GFPT1 (glutamine--fructose-6-phosphate transaminase 1)
- MGA (MAX dimerization protein MGA)
- UBE2E1 (ubiquitin conjugating enzyme E2 E1)
- SSBP2 (single stranded DNA binding protein 2)
- HNRNPA2B1 (heterogeneous nuclear ribonucleoprotein A2/B1)
- RALGAPA2 (Ral GTPase activating protein catalytic subunit alpha 2)
- FAM168A (family with sequence similarity 168 member A)
- KIAA0232 (KIAA0232)
- IQCJ-SCHIP1 (IQCJ-SCHIP1 readthrough)
- IRF1 (interferon regulatory factor 1)
- EEF1A1 (eukaryotic translation elongation factor 1 alpha 1)
- COL5A1 (collagen type V alpha 1 chain)
- CAMTA1 (calmodulin binding transcription activator 1)
- SESN1 (sestrin 1)
- USP53 (ubiquitin specific peptidase 53)
- IFIT1 (interferon induced protein with tetratricopeptide repeats 1)
- UBR1 (ubiquitin protein ligase E3 component n-recognin 1)
- CHD1 (chromodomain helicase DNA binding protein 1)
- CTBP2 (C-terminal binding protein 2)
- ADIPOR2 (adiponectin receptor 2)
- IFIT3 (interferon induced protein with tetratricopeptide repeats 3)
- DIPK2A (divergent protein kinase domain 2A)
- WDR37 (WD repeat domain 37)
- OASL (2'-5'-oligoadenylate synthetase like)
- MGAT5 (alpha-1,6-mannosylglycoprotein 6-beta-N-acetylglucosaminyltransferase)
- BBS9 (Bardet-Biedl syndrome 9)
- ACSS2 (acyl-CoA synthetase short chain family member 2)
- BIRC3 (baculoviral IAP repeat containing 3)
- KDM2A (lysine demethylase 2A)
- PSPC1 (paraspeckle component 1)
- SLC5A3 (solute carrier family 5 member 3)
- FAM219A (family with sequence similarity 219 member A)

Decreased expression (100):
GAPDH, VIM, TMSB10, TPT1, PTMA, LDHA, CALM1, MT2A, RPL35A, RPLP1, PRRC2C, PABPC1, RPS6, POTEF, BASP1, RPLP2, YBX3, GOLGA4, PHLDB2, TPM4, TM4SF1, IGF2, RPL23, RPL11, H3-3B,
PNRC1, EIF1, ERO1A, RPS3, OSMR, RPS13, CD44, EIF2S2, B2M, LOC112694756, RPL32, TOP2A, LRRFIP1, ANGPTL4, DIAPH3, ERC2, NUCKS1, UGCG, GNAS, RPL19, RACK1, NAP1L1, RPS21, HILPDA, RPL26,
PKM, RPS14, RPL36, SEMA4B, ANKRD28, RAB7A, FMN1, RPS17, RPS25, UBB, RPL34, RPS8, NDRG1, RPS23, CENPF, S100A9, SLC38A2, RPL9, UQCRB, RPL15, ACTG1, NCOR1, DEK, RPS12, RPL12,
RPS27A, TPI1, IGFBP3, MAPKAP1, EEF2, CELF1, SEPTIN7, IFITM3, ARL6IP1, TUBB4B, ERBIN, PFN1, RPL37, VMP1, HNRNPK, RBM25, UACA, ENO2, CSDE1, VDAC1, TMEM158, SRGAP1, PRSS23, IGF2BP3, RPL37A
